# Dmrt1 (DataSet_11_031)

Organism: Mus musculus
Source: KnockTF
Method: differential expression after knockdown or knockout of a transcription factor or cofactor; direction is not given

Most changed genes, in the source's order (200):
4933438K21Rik, Dppa3, Dppa2, Sox2, Cdx2, Lin28a, Ttr, Mup10, Ptprj, 4930563E18Rik, Sall4, Ngp, Fabp1, Prdm14, Alb, Piwil4, Rhox5, Serpina6, Hemgn, BC048679, Vmn2r84, Psg28, Dlx3, Rhox9, Phlda2,
Dppa4, Slc7a12, Ambp, Afp, Gstm3, Sct, AU015836, Aldoart1, Otx1, Cep85, Rhox6, Trim71, D4Ertd617e, Dppa5a, Stfa3, Apoa2, Cylc1, 5031426D15Rik, Apom, Serpina1b, Nanog, Tshb, Pou5f1, Tex19.1, 1500015A07Rik,
Zfp458, Atp2b4, Trpm1, Rec8, Xist, Tesc, Amy1, Plcg2, Kng1, Apoa1, Itih2, Ermap, Hecw1, Galc, Prap1, Gjb3, Tcl1, Nlrp14, Phxr4, Aldob, Slc4a1, Svs4, Ccdc62, Gdf3, Apoc2,
Pcdhb9, Usp18, Neurod4, 1700097N02Rik, Tbrg3, Ddc, Pkhd1, Airn, Emb, Ncam2, Olfm4, Pls1, Gpbp1l1, Svep1, Gabrr1, Slc16a4, Ooep, Ctse, Trap1a, Peg10, L1td1, Mreg, Zfp936, Dync2h1, Macrod1,
Tubb1, Pabir1, Fras1, Aurkc, Klra17, Cpa1, Tnfrsf13c, Gm19784, Lrp4, Cox7a1, Rmnd1, Tmprss2, 3110009F21Rik, Esrrb, Fam216b, Pah, Tex19.2, Kcnj3, H2-T13, Fga, Enkur, Lama2, Gdap10, Kel, Adam34,
Xlr4c, Cdhr1, Gm20199, Cd163, Fam25a, Tsx, Sptbn2, Gbp2, 1700019M22Rik, Adamts19, Rgs17, 5430401F13Rik, 5730480H06Rik, Hoxa11, Ar, Gls2, 2010106E10Rik, 2610035D17Rik, Mageb16, Gypa, Scn7a, Camp, Hnf4a, Zbed6, Nlrp4c,
Sohlh2, Notch1, Btbd7, Zfp40, Dapl1, Ifit1, Sp8, Gm4349, Lypd4, Itga4, Nrip3, Mid1, Nrk, Iigp1c, C920021L13Rik, Nhsl2, Acer2, Slc1a1, Taf15, Gdpd3, Klf1, Ceacam10, Slc27a4, 9330159M07Rik, Ctxn3,
Igsf10, Apoh, Kcnq4, Crygs, Zglp1, Lcn2, Rprm, Gabra5, Ca3, Vmn1r14, Pgm5, Igfbp1, Lgals2, Zic3, Pcdhb4, A930013F10Rik, Atp13a4, Defb7, Mettl8, Tenm4, Tfap2c, Popdc3, Stfa2l1, Slc8a1, Alpl
